Organism: Homo sapiens
Source: Harmonizome dataset Carcinogenome Chemical Perturbation Carcinogenicity Signatures
Set type: small molecule perturbation
Association: gene-small molecule perturbation associations by differential expression of gene following small molecule perturbation
Measurement: gene expression by L1000 assay

Increased expression (36):
- P4HTM (prolyl 4-hydroxylase, transmembrane)
- ABCB6 (ATP binding cassette subfamily B member 6 (LAN blood group))
- CYCS (cytochrome c, somatic)
- TXNRD1 (thioredoxin reductase 1)
- ABHD4 (abhydrolase domain containing 4, N-acyl phospholipase B)
- SMARCD2 (SWI/SNF related BAF chromatin remodeling complex subunit D2)
- C2CD2 (C2 calcium dependent domain containing 2)
- MYLK (myosin light chain kinase)
- NOTCH1 (notch receptor 1)
- CIAO3 (cytosolic iron-sulfur assembly component 3)
- UBQLN2 (ubiquilin 2)
- RRS1 (regulator of ribosome synthesis 1)
- EPHA3 (EPH receptor A3)
- HMOX1 (heme oxygenase 1)
- PACSIN3 (protein kinase C and casein kinase substrate in neurons 3)
- NUDT9 (nudix hydrolase 9)
- PPARG (peroxisome proliferator activated receptor gamma)
- HLA-DRA (major histocompatibility complex, class II, DR alpha)
- SYNE2 (spectrin repeat containing nuclear envelope protein 2)
- LCN2 (lipocalin 2)
- STIMATE (STIM activating enhancer)
- NOSIP (nitric oxide synthase interacting protein)
- CCNA1 (cyclin A1)
- KEAP1 (kelch like ECH associated protein 1)
- CCP110 (centriolar coiled-coil protein 110)
- CTSL (cathepsin L)
- MAST2 (microtubule associated serine/threonine kinase 2)
- CBR1 (carbonyl reductase 1)
- PLS1 (plastin 1)
- NR3C1 (nuclear receptor subfamily 3 group C member 1)
- SQSTM1 (sequestosome 1)
- ITGAE (integrin subunit alpha E)
- ATP11B (ATPase phospholipid transporting 11B (putative))
- CDPF1 (cysteine rich DPF motif domain containing 1)
- GNPDA1 (glucosamine-6-phosphate deaminase 1)
- TKT (transketolase)

Decreased expression (22):
CDKN1B, NT5DC2, PCNA, KDM3A, CHMP4B, CCNB2, SLC35F2, VAT1, PKIG, NFKBIA, TLCD3A, ID2, ZNF586, FASTKD5, EGF, ZW10, SOAT2, HOXA5, ERBB2, HYOU1, PSRC1, FDFT1

Gene list: CRCGN014_HEPG2_24H:K12
4-nitro-o-phenylenediamine 40.0 um perturbation at 24 h in HEPG2 (Carcinogenome)
